Organism: Homo sapiens
Source: Enrichr library HDSigDB Human 2021
Set type: gene signatures collected for Huntington's disease research
Resource: https://www.hdinhd.org/

Genes (1329):
AANAT ABCC2 ABHD14A ABI3BP ABRA ACD ACOT13 ACTA2 ADAMTS6 ADGRL4 ADGRV1 ADH1A ADH1B ADH1C ADNP AFF2 AGBL1 AGPAT2 AGT AIG1 AJAP1 AKAP5 AKAP9 AKIRIN2 ALAS2
ALG11 ALG3 ALKBH6 ALKBH7 ALMS1 AMD1 ANGPTL3 ANKDD1B ANKEF1 ANKIB1 ANKRD1 ANKRD12 ANKRD17 ANKRD29 ANKRD34B ANKRD34C ANO3 ANTKMT AOC3 APBB2 APC APEX2 APOA1 APOC1 APPL2
APRT AQP6 ARC ARFGEF3 ARG2 ARGLU1 ARHGAP21 ARHGDIG ARHGEF18 ARHGEF33 ARHGEF39 ARID1A ARID2 ARL8B ARPP21 ASAP2 ASCC3 ASH1L ASTE1 ASXL3 ATAD2 ATAD2B ATAT1 ATF2 ATG10
ATG12 ATN1 ATP11C ATP1B3 ATP5IF1 ATP5PD ATXN2 AXIN2 B3GNT5 B9D2 BAMBI BARHL2 BASP1 BAZ1A BAZ2B BBLN BCL2L15 BEX1 BEX2 BHLHA15 BICRA BLOC1S1 BLOC1S4 BMI1 BMP2K
BMP7 BMPR2 BNC2 BOD1L1 BOLA3 BPTF BRCA2 BRI3 BRWD3 BSN BTBD16 BTLA C2CD4D C5AR1 C8G CA7 CAAP1 CABYR CACNA1F CACNG3 CALB1 CALCA CALR4P CAMK2N2 CAMK4
CAMTA1 CAPS2 CAPZB CARD19 CARMIL1 CARTPT CAT CATSPERE CATSPERZ CBFA2T3 CBLL1 CBLL2 CBLN3 CBR1 CCDC121 CCDC15 CCDC169 CCDC171 CCDC18 CCDC182 CCDC183 CCDC28B CCDC3 CCDC59 CCDC66
CCDC74A CCDC74B CCER2 CCK CCL11 CCL13 CCL27 CCL8 CCNB1 CCND3 CCNK CD180 CD209 CD24 CD248 CD28 CD300E CD300LD CD300LF CD33 CD68 CD72 CD79A CDCA4 CDH12
CDH15 CDH3 CDK12 CDK2AP2 CDK6 CDKAL1 CDKL5 CDR1 CEACAM1 CEACAM21 CEACAM5 CEACAM6 CEACAM7 CENATAC CENPF CENPI CENPU CENPV CENPX CEP112 CEP162 CEP20 CEP290 CEP295NL CEP350
CEP76 CEP85L CES2 CFAP126 CFAP300 CFAP46 CFAP47 CFAP69 CFP CHCHD10 CHERP CHGA CHIC1 CHN2 CIAO2B CIBAR2 CISD1 CISD3 CKAP2L CLDN11 CLDN4 CLDN8 CLEC2L CLOCK CLTC
CMAHP CMTM5 CMYA5 CNKSR2 CNOT3 CNOT4 CNPY1 CNTN4 CNTN5 CNTN6 COCH COMMD3-BMI1 COMTD1 COPS9 CORIN CORO1B CORO6 COX20 COX6A1 COX6C COX7A2 COX7A2P2 COX7B COX7C COX8A
CPA4 CPA6 CR2 CRAMP1 CRAT CREB3L1 CREB5 CREBBP CREG1 CRIP3 CRIPT CRTAM CRYAA CRYAB CSMD1 CSMD3 CSNK2A2IP CSNK2B CST3 CTNNA3 CTXN3 CXCR1 CXCR2 CYBB CYP24A1
CYP4F11 CYP4F12 CYP4F2 CYP4F3 CYSTM1 DALRD3 DAO DAP DARS1 DCAKD DCC DCDC2B DCDC2C DCST1 DCTD DCTPP1 DCXR DDI1 DDT DDTL DDX3X DDX3Y DEPDC1B DESI1 DEXI
DGKA DGKH DHRS3 DHTKD1 DIABLO DIAPH3 DKK1 DLX3 DLX6 DMD DMRT3 DMRTC1 DMRTC1B DMXL2 DNAH11 DNAJC24 DNAJC4 DPAGT1 DPCD DPM3 DPYSL2 DST DTNB DUOXA1 DYNLL1
DYNLRB1 DZIP1 EBF1 EDF1 EEF1AKMT1 EFCAB5 EFNA1 EFNA2 EIF3K EIF4EBP1 EIF5B ELAVL4 ELK4 ELOB ELOF1 EMCN ENDOG ENTR1 EP300 EP400 EPB41L5 EPHA6 EPHX4 EPX EPYC
ERBIN ERC1 ERC2 ERCC1 ERFE ESRP1 ETHE1 ETNPPL EVA1B EVI2B EXOC4 EXPH5 EZHIP F2RL2 FA2H FAM107A FAM135A FAM135B FAM177A1 FAM178B FAM186A FAM193A FAM20A FAM221B FAM227B
FAM50A FAM89B FAR2 FASLG FAT2 FAT3 FAT4 FAU FBRS FBRSL1 FBXL22 FBXO4 FCER1G FCMR FDX2 FEM1A FER FGD4 FGF10 FGFR3 FHL2 FIGN FILIP1L FLI1 FMC1
FMC1-LUC7L2 FMN1 FN1 FOXC1 FOXD1 FOXF2 FOXJ3 FOXQ1 FSTL4 FTH1 FUT9 FXYD1 FXYD2 FXYD5 FYB2 FZD3 G6PC3 GAB3 GABBR2 GABRA6 GABRB1 GABRD GABRG3 GABRR2 GADD45GIP1
GAL GAMT GAS2L3 GATAD2B GCHFR GCM1 GCNT7 GDE1 GDF10 GFRA4 GFY GIGYF2 GIN1 GINS2 GJA1 GJB2 GJB6 GLCCI1 GLI2 GLI3 GLIS1 GLIS3 GLRX5 GNAI2 GNAS
GNAT1 GNAZ GNG13 GNG3 GNG5 GNG5B GOLGB1 GOLM2 GP1BB GPC6 GPR139 GPR151 GPR171 GPR183 GPR4 GPR75 GPR82 GPR87 GPR88 GPRIN3 GPS2 GPX3 GRIK2 GRIN2A GRIN2B
GRINA GRK1 GRN GRP GRPR GSDMA GSTM1 GSTM2 GSTM5 GSTP1 GTF3A GUCY1A2 GYPA GYPB GYPE H1-3 H1-4 H1-5 H2AC18 H2AC19 H2AC20 H2AC4 H2AC8 H2BC10 H2BC11
H2BC13 H2BC21 H2BC4 H2BC5 H2BC6 H2BC7 H2BC8 H3C13 H3C14 H3C15 HACD1 HAS2 HBA1 HBA2 HCFC1R1 HCN1 HDAC9 HECW1 HELZ HERPUD2 HES3 HGS HIF1A HIF3A HIGD1B
HINT1 HIPK2 HIVEP3 HLX HMGA1 HMGCS1 HMX2 HNF1B HOXB6 HOXB7 HPCAL1 HRCT1 HSD11B2 HSD17B2 HSD3B1 HSD3B2 HSPB1 HSPB6 HSPB7 HTR2A HTR2B HYDIN HYKK HYPK ID3
IDH3G IDUA IER5L IFITM1 IFITM10 IFITM2 IFITM3 IFT20 IFT43 IFT70A IFT70B IGF2BP3 IGFBP7 IGFLR1 IGSF9B IL11RA IL12A IL16 IL18 IL18BP IL2 IL20RB IL33 IL36G INKA1
INO80D INSL5 IQCJ IQCK IRF6 ISCU ITGBL1 ITIH3 ITPR1 JMJD1C KANSL1L KCNA2 KCNG1 KCNH5 KCNH7 KCNIP3 KCNJ10 KCNJ16 KCNN2 KIF24 KLF12 KLF2 KLF5 KLHL10 KLHL17
KLK6 KMT2A KMT2C KMT2E KMT5A KNL1 KRT28 KRTCAP2 KTN1 LACTBL1 LAMP2 LAMTOR3 LAMTOR5 LBHD1 LCA5L LCP2 LENG9 LEO1 LETM2 LGI4 LNPEP LPP LRBA LRCH3 LRRC17
LRRC18 LRRC19 LRRC39 LRRC7 LRRC75A LRRIQ1 LRTM1 LSM1 LSM2 LSM7 LST1 LTBP1 LTBP2 LXN LY6G6E LY6G6F LYRM1 LYSMD2 MAGEB16 MAL MALSU1 MAML2 MAMLD1 MAP1B MAP3K7CL
MARCHF11 MAST4 MBD5 MCIDAS MCMBP MDGA2 MED21 MED26 MED29 MED30 MEGF11 MEST METTL21C METTL21EP METTL23 METTL27 MFAP3 MFSD2A MGMT MICAL2 MKI67 MLIP MMAA MMACHC MMP12
MMP13 MMRN1 MNDA MORC2 MORN2 MPC2 MPIG6B MPP4 MPV17L2 MRPL30 MRPL34 MRPL53 MRPL54 MRPS15 MRPS2 MRPS24 MRPS6 MRTFB MS4A4A MS4A4E MS4A6A MS4A6E MSH4 MSH5 MSRA
MT-CO2 MT-CYB MT-ND2 MT-ND4L MT-ND5 MT-ND6 MT1X MT2A MTERF1 MTHFS MTRFR MTX1 MUC6 MUCL3 MUSTN1 MYBPC3 MYH11 MYH4 MYH7 MYL9 MYLK4 MYMK MYOCD NAA38 NAALAD2
NAB1 NABP2 NASP NAT8 NAT8B NAV2 NBEAL1 NCAM1 NCAPG NCOA6 NCOR2 NDNF NDRG2 NDST2 NDST3 NDST4 NDUFA12 NDUFA6 NDUFAB1 NDUFAF2 NDUFAF4 NDUFAF6 NDUFB7 NDUFB8 NDUFC1
NDUFS7 NDUFS8 NDUFV3 NEB NEDD8 NEFH NEFM NENF NETO2 NEUROD1 NEUROD2 NEXN NF1 NFAT5 NFIA NFIX NFKBIB NFKBID NIPBL NKAIN4 NLGN1 NMRK1 NOP10 NPAS2 NPAS3
NPAT NPL NPY NR2F1 NR4A2 NRG1 NRG3 NRK NRN1L NRXN1 NRXN3 NSMCE4A NT5C NT5DC2 NTM NTSR1 NTSR2 NUFIP2 NUP214 NUP43 NUP98 NXPE2 OCSTAMP OGN OLFM1
OLIG2 OMD ONECUT1 ONECUT2 ONECUT3 OPN4 OPRM1 OPTC OR10H1 OR10H2 OR10H5 OR52W1 ORC6 OSCAR OSMR OTOS OVOL1 P4HA3 PABPC1L PABPC5 PACC1 PAIP2 PALM2AKAP2 PALMD PAPOLA
PAPOLB PARP2 PAX8 PCBD2 PCBP3 PCDH11X PCDH11Y PCDHA6 PCDHA7 PCDHA8 PCDHA9 PCDHB11 PCDHB12 PCDHB13 PCDHB7 PCDHB8 PCDHGA7 PCDHGB1 PCDHGB8P PCGF1 PCGF6 PCLAF PCLO PCM1 PCP2
PCSK1N PDAP1 PDE5A PDE6A PDE6G PDE6H PDE8A PDGFA PDIA4 PDS5A PDZD9 PENK PF4 PF4V1 PGLYRP1 PHF14 PHF6 PHYKPL PIBF1 PIK3R5 PILRB PLA2R1 PLAC9 PLAGL1 PLEC
PLEKHA5 PLEKHN1 PLIN4 PLP1 PLPP3 PMP22 PMS1 PNPLA2 POGZ POLQ POLR1G POLR2A POLR2C POLR2I POM121 POM121B POM121C POP7 POU3F2 POU4F1 POU5F1 POU5F1B POU6F2 PP2D1 PPA2
PPARGC1A PPARGC1B PPBP PPDPF PPIL6 PPP1R17 PPP1R1A PPP3R2 PRDM5 PRDM7 PRDM8 PRDM9 PRELID1 PRICKLE4 PRKDC PRL PROSER1 PRPF40A PRR15L PRR36 PRRC2C PRXL2A PSG1 PSG3 PSG4
PSG6 PSG7 PSG8 PSG9 PSMA2 PSMC3IP PSMC4 PSMG4 PTCHD1 PTCHD4 PTGDS PTGES3 PTPN22 PTPRD PTPRQ PTRHD1 PURG PXK PYHIN1 PYY PYY3 QKI QRICH1 QSER1 R3HDM1
R3HDM2 RAB4A RAB5A RAB5IF RAD50 RAD52 RAD9B RALGAPA1 RAMP2 RANBP9 RAPH1 RAPSN RARA RASGEF1B RASL10A RBIS RBM14 RBM14-RBM4 RBM33 RBM38 RBM4 RDH5 REEP6 RERE REV1
REV3L RFX7 RGCC RGS1 RGS19 RIF1 RIMS2 RINL RNASE1 RNF111 RNF180 RORB RP9 RPGRIP1 RPL10A RPL13 RPL14 RPL17 RPL18A RPL19 RPL21 RPL27 RPL27A RPL28 RPL32
RPL36 RPL37 RPL4 RPP21 RPP40 RPRD2 RPS19BP1 RPS20 RPS27L RPS5 RPUSD1 RRAS RRBP1 RTCA RTL1 RTL8A RTL8B RTL8C RTN4R RTP3 RUNX1T1 RUNX2 RWDD1 S100A11 S100A8
SACK1D SAG SAP130 SAP25 SASS6 SATB2 SBK3 SCAND1 SCAPER SCG5 SCMH1 SCML2 SCX SEC11C SEC24A SEC24B SELENOF SELENOM SELP SELPLG SEMA6A SEPTIN1 SERF1A SERF1B SERPINA10
SERPINB1 SERPIND1 SETD2 SFR1 SFRP5 SGCD SH2D3C SH3BGRL3 SH3PXD2B SH3RF3 SHANK1 SHC3 SHISAL2B SI SIGLEC1 SIGLEC24P SIGLEC6 SIGLECL1 SLAIN1 SLC13A1 SLC1A2 SLC22A8 SLC26A1 SLC26A3 SLC29A3
SLC35B1 SLC35F4 SLC35G2 SLC38A6 SLC5A12 SLC5A4 SLC60A2 SLC6A20 SLC7A15P SLC8A1 SLCO1B1 SLCO1B3 SLCO1B7 SLCO6A1 SLITRK3 SLURP1 SMAD4 SMAP1 SMARCA1 SMC3 SMIM29 SMPX SNAI2 SNAP91 SNAPC3
SNX3 SORBS2 SOX18 SP110 SP2 SPA17 SPACA6 SPAG17 SPAG5 SPATA3 SPATA31D1 SPATA31D3 SPATA31F1 SPATA31F2P SPATA33 SPATA7 SPATA9 SPDYA SPTA1 SRGAP1 SRGN SRM SS18L2 SSC5D SST
STAC3 STAG1 STAP2 STARD6 STK3 STK32A STRN3 STX19 SULT1A1 SULT1A2 SULT1A3 SULT1A4 SVEP1 SWT1 SYCP2 SYN1 SYN3 SYNE1 SYNE2 SYT10 TAC3 TACR1 TAF9 TAGLN2 TANC2
TAOK1 TAS1R3 TAS2R4 TASL TBC1D19 TBCK TCF15 TCF7 TCP11L1 TEDDM1 TENM4 TENT2 TET2 TEX47 TFAP2A TFG TG TGFA THEM4 THOC7 TIMM8B TLCD3A TM2D1 TM4SF20 TMA7
TMA7B TMED3 TMEM108 TMEM150A TMEM150B TMEM160 TMEM254 TMEM258 TMEM35B TMEM60 TMEM82 TMPRSS15 TMSB10 TOMM6 TOX2 TP53BP2 TP63 TPGS1 TPM2 TRA2A TREX1 TRIM40 TRIOBP TRIR TRMT112
TRMT1L TRNP1 TRPC6 TRPM6 TRPV3 TSPAN18 TSR3 TTC9B TTN TTYH1 TXLNG TYMP TYMS TZMP1 UBA52 UBALD1 UBB UBC UBE2E1 UBE3D UBN2 UCHL3 UIMC1 UNC13D UPF2
UPF3B UQCR10 UQCRB UQCRQ USF3 USH2A USP2 USP50 VAX2 VCAN VEGFB VIP VKORC1 VMAC VPS13B VPS25 VPS37A VSIG8 VSTM4 WASL WBP1 WDCP WDR44 WDR89 WFIKKN1
WHAMM WIPF3 WNK1 XKR4 XKR6 XKRX XPA YBX2 YBX3 YIF1B YLPM1 YPEL3 ZBED6 ZBTB20 ZBTB6 ZC3H6 ZCRB1 ZDBF2 ZDHHC21 ZDHHC22 ZFAND5 ZFAND6 ZFHX3 ZFHX4 ZFP14
ZFP2 ZFP36L2 ZFP37 ZFR ZGRF1 ZIC5 ZKSCAN1 ZMAT1 ZMIZ1 ZNF107 ZNF117 ZNF136 ZNF182 ZNF208 ZNF235 ZNF280C ZNF292 ZNF333 ZNF362 ZNF382 ZNF398 ZNF407 ZNF418 ZNF488 ZNF490
ZNF493 ZNF511 ZNF580 ZNF595 ZNF600 ZNF609 ZNF644 ZNF652 ZNF708 ZNF711 ZNF716 ZNF718 ZNF726 ZNF728 ZNF729 ZNF732 ZNF746 ZNF750 ZNF771 ZNF784 ZNF800 ZNF804A ZNF804B ZNF865 ZNF880
ZNF90 ZNF91 ZNF99 ZNRF3

Gene set: Down-regulated Genes In Pons Of ATXN3-dupKI HET Mice GSE117605
Study: GSE117605
